BRD-K37687095_AZD-8330_HA1E_24_h_0.37_um
Homo sapiens, Harmonizome dataset LINCS L1000 CMAP Signatures of Differentially Expressed Genes for Small Molecules

Set type: small molecule perturbation
Association: gene-small molecule associations by differential expression of gene following small molecule perturbation
Measurement: gene expression by L1000 assay

Increased expression (61):
TPD52L1 LGALS3 PITPNC1 EGF EXPH5 MPPED2 ARID5B FGFR2 SULF1 WARS1 SLC39A4 CXCL9 KLF9 GBP1 IRF9 CXCL10 TSC22D3 CEACAM6 IFITM1 IGFBP5 1060P11.3 DMD BIRC3 ROBO1 DDIT4
C6orf62 ITPR2 SERPINF1 ICAM1 LDLR NIBAN1 PLPP1 DAAM1 IFI6 CADM1 ENPP2 NDRG2 INPP4B AUTS2 SH3BGRL PALLD STAT1 PLSCR1 DEPTOR ALDH2 SLC19A2 RCAN1 CFLAR MGP CSRP2
GSN DNAJB9 EGLN3 IL32 NEDD9 MX1 IFI27 NAV2 TAP1 FILIP1L CKB

Decreased expression (31):
- AKR1B1 (aldo-keto reductase family 1 member B)
- ARHGAP29 (Rho GTPase activating protein 29)
- BICC1 (BicC family RNA binding protein 1)
- C2CD5 (C2 calcium dependent domain containing 5)
- CCND1 (cyclin D1)
- CD24 (CD24 molecule)
- DUSP2 (dual specificity phosphatase 2)
- EFHD2 (EF-hand domain family member D2)
- EGR1 (early growth response 1)
- ENC1 (ectodermal-neural cortex 1)
- EVI2B (ecotropic viral integration site 2B)
- FOSL1 (FOS like 1, AP-1 transcription factor subunit)
- GLRX (glutaredoxin)
- GPX1 (glutathione peroxidase 1)
- H3-3B (H3.3 histone B)
- HMGA1 (high mobility group AT-hook 1)
- HSP90AA1 (heat shock protein 90 alpha family class A member 1)
- HSPH1 (heat shock protein family H (Hsp110) member 1)
- ID1 (inhibitor of DNA binding 1)
- ITGB5 (integrin subunit beta 5)
- MTCL1 (microtubule crosslinking factor 1)
- NETO2 (neuropilin and tolloid like 2)
- PLK2 (polo like kinase 2)
- PPARG (peroxisome proliferator activated receptor gamma)
- RAI14 (retinoic acid induced 14)
- SFRP1 (secreted frizzled related protein 1)
- SLC20A1 (solute carrier family 20 member 1)
- STX1A (syntaxin 1A)
- TGFBR2 (transforming growth factor beta receptor 2)
- TM4SF1 (transmembrane 4 L six family member 1)
- VCAN (versican)
